OSU-03012
Homo sapiens, Harmonizome dataset DeepCoverMOA Drug Mechanisms of Action

Link: https://pubchem.ncbi.nlm.nih.gov/compound/10027278
Set type: drug perturbation
Association: gene-small molecule associations by differential expression of gene following small molecule perturbation
Measurement: protein expression by mass spectrometry

High expression (98):
TP53 TP53I3 CDKN1A PHLDA3 SULF2 SUMO2 SLC6A17 EPN3 MDM2 FAS GALNT5 RRN3 CPA4 DENND4A DDB2 RNF111 RINL POLH FDXR SMTN TGFBR3 NGFR SERPINB5 PPM1D GVINP1
PRX ABCC5 TACSTD2 ANKRD2 SFN KMT2B TNFRSF10B NF1 COA4 RRM2B DGKA CCND1 SAC3D1 PICK1 TROAP TNFRSF6B FBXL15 GJB3 C12orf60 PSTPIP2 ZBTB41 SLC12A4 BAX HOXB4 APOBEC3C
PLEKHH2 BANF1 WNT10B ATF3 NR4A2 GDF15 GEM SESN1 NTPCR DCP1B RAET1G MYBPC1 ABTB2 IKBIP LAMB3 QTMAN ZBTB5 LAMB2 ARVCF DPY30 EPS8L2 GPSM1 PDLIM3 TAP1 GGT1
ABCB6 PLEKHA3 TNFSF9 E2F7 CMBL B3GNT3 ARG2 TPM1 SLC16A3 GGT2P PLIN2 ACY1 ZBTB38 CCNE1 EPB41L5 CIC ALS2CL TMEM184A FHL2 TLR3 LAMC2 S100A11 C18orf32

Low expression (100):
SEMG1, AZGP1, PER2, ODC1, E2F2, CNTRL, UTP11, RPS19BP1, WDR46, RPF1, EREG, FCF1, CDC6, NSA2, ING2, TOR4A, ZNF184, UTP14A, SURF6, UTP6, DCAF13, NOP53, LRRFIP1, AZIN1, RRP36,
ZKSCAN2, CCDC59, ZNF580, HAPSTR1, NOL7, ZNF664, MCM10, SLC7A11, ZNF428, PDCD11, DDX56, CCDC170, FYTTD1, SLX9, MYL11, CDCA7, ZNF142, PDE4B, RPL7L1, MCTS2, ZNF581, WSB1, H1-2, TOPORS, DNTTIP2,
HOXA7, KMT5A, FBXO5, ZC3H3, ZNF770, CCDC137, DDX24, CEP57, CA3, MCL1, ZCCHC9, RIOK3, RHOBTB3, ATF6B, FSAF1, RFXAP, GNL2, CBX6, DDX49, NOP16, PSRC1, G2E3, DDX52, GUCD1, NES,
GSTM5, CXXC5, MID1IP1, AMD1, CDC25B, PNO1, BDP1, ZNF557, BMS1, WDR74, SLC7A1, DYNLT2B, MLF1, UTP18, DUSP6, CDT1, HERPUD1, FAM120C, RPL22L1, H1-5, AKIRIN2, CBX7, E2F1, DNAH2, DDX27
